Set: TRPM2 knockdown 96h HA1E
Species: Homo sapiens
Database: Enrichr library L1000 Kinase and GPCR Perturbations
Set type: genes differentially expressed after knockdown, knockout, mutation or overexpression of the named gene
Resource: https://clue.io/

Up-regulated or higher (300):
ABHD6, ABHD8, ACAP1, ACTR10, ADAM2, ADAM30, ADAM3A, ADAMTS6, ADCK2, ADCY10, ADCY6, AGAP1, AKAP13, ALPI, AMZ2, ANGPTL7, ANKS1B, AP1AR, AP4E1, ARHGEF38, ATXN3L, AVPR1A, AVPR2, B9D1, BMP3,
BMP8A, BNIP2, BPNT2, C1orf54, CACNA1F, CBX4, CCDC177, CCDC82, CCIN, CCL20, CCL22, CCRL2, CCT8L2, CDADC1, CDC42BPA, CDON, CDX2, CEMP1, CHAT, CLBA1, CLCA4, CLDN14, CNOT4, COL6A1, COL6A2,
CPLX2, CPT2, CRX, CSNK1G1, CSRNP3, CST5, CTAGE11P, CTNNA1, CYB5B, CYSLTR1, CYSLTR2, CYTH2, DCHS1, DDX4, DEFA5, DMRT1, DNAJC4, DYRK1B, EIF2B2, EIF4G1, ELK4, EPCIP, ETV2, FAHD2A, FAM168B,
FAM186A, FARS2, FBXL8, FCGR1A, FDX1, FEZF2, FKBP9, FNDC8, FOXC2, FRMD1, FRYL, GARNL3, GCNT4, GDF11, GFM1, GPALPP1, GPR135, GRK4, H4C13, HCN4, HDGFL3, HERC1, HEY2, HHLA2, HIF3A,
HMGN4, HPGD, HS3ST3B1, HSD17B8, HSPA9, ICAM1, IFT56, IGH, IL10, IL26, IL5RA, ILF3, INSL6, ITGB1, ITSN1, JAK3, KCNB2, KCTD20, KCTD7, KIF25-AS1, KIRREL1, KMT2D, KNL1, KRT3, KRT83,
KRTAP2-4, LARP7, LCMT2, LIMD2, LINC00260, LOC100093698, LOC100128640, LOC100130354, LOC100131298, LOC100287483, LOC440792, LRP12, MAGEB4, MAML3, MBL1P, MC4R, MECOM, METTL8, MGC2889, MKKS, MLNR, MRPS11, MSH4, MSH6, MUSK,
MYCT1, MYO3A, MYO7B, N4BP2L2-IT2, NAPG, NAXD, NBR2, NDUFAF7, NDUFB7, NDUFS8, NOL7, NOS3, NOX3, NPAP1, NPBWR2, NPVF, NR2F6, NRSN2, NSUN5P1, NUCLEOLIN, OMP, OR10H3, OR1A2, OR2C1, OR2F2,
OR7A10, OXT, PAN2, PCDH11X, PCDHB8, PDE3A, PDE6H, PHF14, PITPNM3, PIWIL2, PLCB1, PMFBP1, PMS2P4, POFUT2, POLD3, POU2F3, POU4F2, PPAN, PPIAL4A, PPP2R5C, PPP4R4, PRKCH, PRKG1, PRPF38B, PRPSAP1,
PSD4, PTTG2, PURG, R3HCC1L, RAD17, RAPGEF4, RASSF8, REG3A, RENBP, RFC1, RIPPLY3, RNASEL, RPA2, RPGR, RPS3A, RPS7, RS1, RSRP1, RXRB, SAA3P, SCGB1D1, SESN1, SFI1, SIX5, SLC16A10,
SLC2A10, SLC2A4, SLC44A1, SLC6A2, SMARCD1, SNAI1, SNAPC5, SNX2, SOCS7, SOX5, SPAM1, SPATA1, SPIDR, SPINK1, SPTBN5, SRR, SSTR5, SSX5, STAMBPL1, STX4, SULT1B1, TACR1, TAS2R13, TF, TGFBRAP1,
THRAP3, THRB, THYN1, TK2, TLE6, TMA16, TPP1, TPSD1, TRIP11, TRMT11, TRPM1, TSN, TTLL5, TULP2, TULP4, UBA52, USP34, USP46, VPS50, WRNIP1, XIAP, XYLB, ZBTB22, ZBTB7A, ZCCHC14,
ZDHHC17, ZFHX2, ZMYND10, ZNF132, ZNF154, ZNF200, ZNF204P, ZNF234, ZNF239, ZNF287, ZNF324B, ZNF391, ZNF407, ZNF467, ZNF518A, ZNF550, ZNF613, ZNF695, ZNF747, ZNF780B, ZNF81, ZNF835, ZSCAN16, ZSWIM1, ZSWIM8

Down-regulated or lower (300):
KCNK7, DYNC1LI1, WDR4, RASSF7, BRF2, NCLN, LRRC14, CAND1, IGF1R, CTIF, OR5I1, DDHD2, ITPKC, AKAP4, PWP1, SRSF4, LYPLA2P1, ARK2N, BTBD7, GPD1, EIF3B, EHBP1L1, ZNF510, FAM106A, ZNF236,
MAP7, CEP97, GALNT12, PSMC6, FBP2, SACM1L, RRAGC, TMEM50A, IKBKE, STARD8, THRA, PLCB2, RAB3B, SFT2D2, MFSD11, RAB3GAP2, ATP6V0A1, HESX1, OSBPL10, TBXT, IRS2, GDF5, RBMS2, COQ3, BARX2,
PIP5K1A, KCNJ14, TMPRSS4, FGF21, SLC14A2, AZGP1P1, KIF23, STUB1, PIP5K1B, PPP1R13L, PRKN, SRD5A1, GTF3C2, YIPF1, LIME1, OR1F2P, SGCA, TAF6, CER1, AKAP3, TMPRSS2, MGLL, FRAS1, CDK2AP1, HRH4,
HMGB3P1, PLEKHM1, NR2F1, TYW1, LEPR, MED20, KRTAP5-8, NKX3-1, PSME4, DNA2, UBA1, PLOD3, DRD3, MALT1, SCN4A, SLC35E1, PSG1, ONECUT1, LILRA1, PEAK1, NCAPH, FN3KRP, RAN, IFNA6, KEAP1,
RPLP2, ARSJ, VEZT, MELK, SMG6, HNRNPM, CNGB3, RNF5, GNAI3, MIA3, NABP1, SLC35F6, JPT2, NTSR2, ATP6AP2, TAAR5, SCTR, MSX2, KRT24, ZNF408, SV2B, MCPH1, GPATCH3, SIRT7, SNW1,
KCNIP2, CLSTN1, DCAF11, CTAGE1, DHTKD1, NUDCD3, GPR107, TGFBR1, ZBTB18, PSG7, LRFN4, FBXO42, GEMIN7, HERC3, ARFGAP2, MAPK8, BTN2A3P, HBS1L, GSN-AS1, CPEB3, IFRD1, DOC2B, GNL3LP1, CD24, DPP8,
ACVR1B, EDA2R, NPPA, PSMD2, NASP, AVEN, PLEKHM2, CABP5, HMGXB3, SLC43A1, ZNF551, NSUN7, PUS1, SPTLC1, SPINT2, TAS2R7, NAA16, CHRNA2, EHD3, ELOVL1, TMEM14B, CNDP2, SETD4, FGF13, PYGB,
RANGAP1, LIMK1, GP6, DNAJB12, RNPEPL1, SOS2, ADAM12, CHD9, COXFA4, FXN, GCGR, EXOSC1, ZMYM3, CYP2R1, AVP, VPS26C, YWHAQ, IP6K1, NENF, ARHGEF16, SCNN1G, EXOG, TATDN2, DOCK5, KANK1,
H1-6, BRMS1, SCN10A, RCAN3, SPACA1, FASTKD4, MRPL52, SH3BP2, BICD2, TAOK1, SEC24C, HTR1D, ZDHHC18, IPO5, ATP10A, VCL, GPR65, ATOSB, KCNA4, OR7C2, YBX3, SLC39A2, ENTPD2, SIRT1, MTMR6,
PRODH2, VRK1, KCNJ12, CACNG4, PIK3CB, CASP6, KRT37, LILRB1, NUDT7, SMAD9, SIRT3, APBB2, GUCA1B, HNRNPA2B1, HYDIN, DAAM2, DPH2, CCHCR1, ZNF358, TCF25, CHRNE, CCNB1, CYP2U1, KLHL21, KIR2DL2,
PPFIBP2, SDHB, AOC2, SP140, RPL35A, CYLC1, ALG12, ABCB7, TNXB, AGTPBP1, LENEP, PANK4, COL18A1, LOC100507009, KSR1, BCAN, TNFRSF8, METTL1, GRM6, MAP4K1, GNAT3, VAC14, DUSP13B, ZNF668, ZMYM5,
MLLT10, POU6F1, AFF2, URGCP, TAP2, TIPARP, ADGRE3, RUNX2, PES1, UBE2NL, MED13, TTC27, ANXA2P1, ATP6V0D1, OXCT2, CCND3, RPP38, NUP210, CCN2, LRRC47, SPTAN1, SMAD4, KCNQ1DN, MRPS34, IKZF4
